Organism: Homo sapiens
Source: Harmonizome dataset Carcinogenome Chemical Perturbation Carcinogenicity Signatures
Set type: small molecule perturbation
Association: gene-small molecule perturbation associations by differential expression of gene following small molecule perturbation
Measurement: gene expression by L1000 assay

Increased expression (137):
- NFKBIA (NFKB inhibitor alpha)
- DDIT4 (DNA damage inducible transcript 4)
- EGR1 (early growth response 1)
- CXCL2 (C-X-C motif chemokine ligand 2)
- NUDT9 (nudix hydrolase 9)
- RELB (RELB proto-oncogene, NF-kB subunit)
- SHB (SH2 domain containing adaptor protein B)
- JUN (Jun proto-oncogene, AP-1 transcription factor subunit)
- NR1H2 (nuclear receptor subfamily 1 group H member 2)
- CIAO3 (cytosolic iron-sulfur assembly component 3)
- WFS1 (wolframin ER transmembrane glycoprotein)
- PNKP (polynucleotide kinase 3'-phosphatase)
- HERPUD1 (homocysteine inducible ER protein with ubiquitin like domain 1)
- NFIL3 (nuclear factor, interleukin 3 regulated)
- FOS (Fos proto-oncogene, AP-1 transcription factor subunit)
- PMM2 (phosphomannomutase 2)
- ZFP36 (ZFP36 zinc finger CCCH-type)
- NOTCH1 (notch receptor 1)
- UBE2L6 (ubiquitin conjugating enzyme E2 L6)
- TERT (telomerase reverse transcriptase)
- HSPA1A (heat shock protein family A (Hsp70) member 1A)
- PMAIP1 (phorbol-12-myristate-13-acetate-induced protein 1)
- IER2 (immediate early response 2)
- MLLT11 (MLLT11 transcription factor 7 cofactor)
- LCN2 (lipocalin 2)
- ICAM1 (intercellular adhesion molecule 1)
- HYOU1 (hypoxia up-regulated 1)
- CBR1 (carbonyl reductase 1)
- ANO1 (anoctamin 1)
- ETS1 (ETS proto-oncogene 1, transcription factor)
- GOLT1B (golgi transport 1B)
- HERC6 (HECT and RLD domain containing E3 ubiquitin protein ligase family member 6)
- MOK (MOK protein kinase)
- NFKBIE (NFKB inhibitor epsilon)
- EPHB2 (EPH receptor B2)
- CREB1 (cAMP responsive element binding protein 1)
- BTG1 (BTG anti-proliferation factor 1)
- ATF3 (activating transcription factor 3)
- CBR3 (carbonyl reductase 3)
- GPER1 (G protein-coupled estrogen receptor 1)
- BPHL (biphenyl hydrolase like)
- PCK2 (phosphoenolpyruvate carboxykinase 2, mitochondrial)
- ATP11B (ATPase phospholipid transporting 11B (putative))
- SEC24B (SEC24 homolog B, COPII component)
- TRIB3 (tribbles pseudokinase 3)
- LTBP1 (latent transforming growth factor beta binding protein 1)
- CAPN1 (calpain 1)
- FICD (FIC domain protein adenylyltransferase)
- TRIM13 (tripartite motif containing 13)
- ZC3H12A (zinc finger CCCH-type containing 12A)
- RFNG (RFNG O-fucosylpeptide 3-beta-N-acetylglucosaminyltransferase)
- ALAS1 (5'-aminolevulinate synthase 1)
- MTHFD2 (methylenetetrahydrofolate dehydrogenase (NADP+ dependent) 2, methenyltetrahydrofolate cyclohydrolase)
- UBQLN2 (ubiquilin 2)
- CEBPD (CCAAT enhancer binding protein delta)
- ADRB2 (adrenoceptor beta 2)
- CTSD (cathepsin D)
- GATA3 (GATA binding protein 3)
- PPP1R13B (protein phosphatase 1 regulatory subunit 13B)
- TBC1D15 (TBC1 domain family member 15)
- LIN37 (lin-37 DREAM MuvB core complex component)
- NOL3 (nucleolar protein 3)
- GHR (growth hormone receptor)
- BAMBI (BMP and activin membrane bound inhibitor)
- AMDHD2 (amidohydrolase domain containing 2)
- IER5 (immediate early response 5)
- EGF (epidermal growth factor)
- TNIP1 (TNFAIP3 interacting protein 1)
- TRAPPC11 (trafficking protein particle complex subunit 11)
- FOSB (FosB proto-oncogene, AP-1 transcription factor subunit)
- RAC2 (Rac family small GTPase 2)
- PRKCD (protein kinase C delta)
- GADD45A (growth arrest and DNA damage inducible alpha)
- LOC128125814 (uncharacterized LOC128125814)
- PPP1R10 (protein phosphatase 1 regulatory subunit 10)
- NVL (nuclear VCP like)
- BARX1 (BARX homeobox 1)
- PER1 (period circadian regulator 1)
- CLDN7 (claudin 7)
- OPLAH (5-oxoprolinase, ATP-hydrolysing)
- CCDC85B (coiled-coil domain containing 85B)
- KIFBP (kinesin family binding protein)
- ASB13 (ankyrin repeat and SOCS box containing 13)
- CEBPG (CCAAT enhancer binding protein gamma)
- ZNF623 (zinc finger protein 623)
- ZBTB48 (zinc finger and BTB domain containing 48)
- PLPP6 (phospholipid phosphatase 6)
- IFNAR1 (interferon alpha and beta receptor subunit 1)
- DENND1B (DENN domain containing 1B)
- CAMK1D (calcium/calmodulin dependent protein kinase ID)
- TULP3 (TUB like protein 3)
- TESK2 (testis associated actin remodelling kinase 2)
- AVPI1 (arginine vasopressin induced 1)
- SMIM40 (small integral membrane protein 40)
- IL1B (interleukin 1 beta)
- SPTSSA (serine palmitoyltransferase small subunit A)
- RTN2 (reticulon 2)
- CGRRF1 (cell growth regulator with ring finger domain 1)
- RNF5 (ring finger protein 5)
- MYC (MYC proto-oncogene, bHLH transcription factor)
- PLA2G4A (phospholipase A2 group IVA)
- KCNK1 (potassium two pore domain channel subfamily K member 1)
- BZW2 (basic leucine zipper and W2 domains 2)
- DCUN1D4 (defective in cullin neddylation 1 domain containing 4)
- H1-0 (H1.0 linker histone)
- EPN3 (epsin 3)
- TFPI2 (tissue factor pathway inhibitor 2)
- PRKX (protein kinase cAMP-dependent X-linked catalytic subunit)
- ZNF34 (zinc finger protein 34)
- PTPRK (protein tyrosine phosphatase receptor type K)
- FOSL1 (FOS like 1, AP-1 transcription factor subunit)
- ITGA2 (integrin subunit alpha 2)
- ODR4 (odr-4 GPCR localization factor homolog)
- ANTKMT (adenine nucleotide translocase lysine methyltransferase)
- TIPARP (TCDD inducible poly(ADP-ribose) polymerase)
- ZNF148 (zinc finger protein 148)
- BHLHE40 (basic helix-loop-helix family member e40)
- EDN1 (endothelin 1)
- PELO (pelota mRNA surveillance and ribosome rescue factor)
- NFKB2 (nuclear factor kappa B subunit 2)
- CDKN1B (cyclin dependent kinase inhibitor 1B)
- FUT1 (fucosyltransferase 1 (H blood group))
- PDE9A (phosphodiesterase 9A)
- MCUR1 (mitochondrial calcium uniporter regulator 1)
- H1-10 (H1.10 linker histone)
- CAMTA2 (calmodulin binding transcription activator 2)
- PNRC1 (proline rich nuclear receptor coactivator 1)
- PPP1R15A (protein phosphatase 1 regulatory subunit 15A)
- NAB2 (NGFI-A binding protein 2)
- H2BC3 (H2B clustered histone 3)
- KDM5A (lysine demethylase 5A)
- STAG3 (STAG3 cohesin complex component)
- RGPD1 (RANBP2 like and GRIP domain containing 1)
- DNAJB9 (DnaJ heat shock protein family (Hsp40) member B9)
- CCNG2 (cyclin G2)
- SLC35A1 (solute carrier family 35 member A1)
- MEAK7 (MTOR associated protein MEAK7)

Decreased expression (133):
- ABCB6 (ATP binding cassette subfamily B member 6 (LAN blood group))
- ZNF586 (zinc finger protein 586)
- TLR4 (toll like receptor 4)
- GNAS (GNAS complex locus)
- B4GAT1 (beta-1,4-glucuronyltransferase 1)
- SLC35F2 (solute carrier family 35 member F2)
- YTHDF1 (YTH N6-methyladenosine RNA binding protein F1)
- ACAA1 (acetyl-CoA acyltransferase 1)
- CD320 (CD320 molecule)
- GRWD1 (glutamate rich WD repeat containing 1)
- FGFR4 (fibroblast growth factor receptor 4)
- GET1 (guided entry of tail-anchored proteins factor 1)
- C2CD5 (C2 calcium dependent domain containing 5)
- HAT1 (histone acetyltransferase 1)
- CNDP2 (carnosine dipeptidase 2)
- PLOD3 (procollagen-lysine,2-oxoglutarate 5-dioxygenase 3)
- NUP93 (nucleoporin 93)
- ISOC1 (isochorismatase domain containing 1)
- ETFB (electron transfer flavoprotein subunit beta)
- TXNDC9 (thioredoxin domain containing 9)
- TM9SF2 (transmembrane 9 superfamily member 2)
- LBR (lamin B receptor)
- CRYZ (crystallin zeta)
- STUB1 (STIP1 homology and U-box containing protein 1)
- DHRS7 (dehydrogenase/reductase 7)
- PROS1 (protein S)
- BLCAP (BLCAP apoptosis inducing factor)
- CCT7 (chaperonin containing TCP1 subunit 7)
- MACF1 (microtubule actin crosslinking factor 1)
- PLEKHJ1 (pleckstrin homology domain containing J1)
- MAT2A (methionine adenosyltransferase 2A)
- TBX2 (T-box transcription factor 2)
- TFF2 (trefoil factor 2)
- POLR1A (RNA polymerase I subunit A)
- PIP4K2B (phosphatidylinositol-5-phosphate 4-kinase type 2 beta)
- GLOD4 (glyoxalase domain containing 4)
- WDR7 (WD repeat domain 7)
- ERBB2 (erb-b2 receptor tyrosine kinase 2)
- MYBL2 (MYB proto-oncogene like 2)
- CDC20 (cell division cycle 20)
- GAA (alpha glucosidase)
- PARP1 (poly(ADP-ribose) polymerase 1)
- PLCB3 (phospholipase C beta 3)
- ETV4 (ETS variant transcription factor 4)
- PCBD1 (pterin-4 alpha-carbinolamine dehydratase 1)
- PGAM4 (phosphoglycerate mutase family member 4)
- PSMD10 (proteasome 26S subunit, non-ATPase 10)
- TCTN1 (tectonic family member 1)
- CLTB (clathrin light chain B)
- PSRC1 (proline and serine rich coiled-coil 1)
- CCT3 (chaperonin containing TCP1 subunit 3)
- FZD7 (frizzled class receptor 7)
- XPO6 (exportin 6)
- GALE (UDP-galactose-4-epimerase)
- CTSV (cathepsin V)
- STK25 (serine/threonine kinase 25)
- PLIN3 (perilipin 3)
- VPS35 (VPS35 retromer complex component)
- FASTKD5 (FASTK mitochondrial RNA regulator 5)
- CHEK1 (checkpoint kinase 1)
- IGF2R (insulin like growth factor 2 receptor)
- PCCB (propionyl-CoA carboxylase subunit beta)
- LGMN (legumain)
- ARHGEF3 (Rho guanine nucleotide exchange factor 3)
- FXN (frataxin)
- TLCD3A (TLC domain containing 3A)
- COMMD1 (copper metabolism domain containing 1)
- SCCPDH (saccharopine dehydrogenase (putative))
- LASP1 (LIM and SH3 protein 1)
- INTS3 (integrator complex subunit 3)
- DAG1 (dystroglycan 1)
- CCL11 (C-C motif chemokine ligand 11)
- SUV39H1 (SUV39H1 histone lysine methyltransferase)
- P4HA2 (prolyl 4-hydroxylase subunit alpha 2)
- NAE1 (NEDD8 activating enzyme E1 subunit 1)
- TIMCC (TIM double twin CX3C motif chaperone)
- NISCH (nischarin)
- BUD23 (BUD23 rRNA methyltransferase and ribosome maturation factor)
- GTF2H5 (general transcription factor IIH subunit 5)
- CSE1L (chromosome segregation 1 like)
- GALNT2 (polypeptide N-acetylgalactosaminyltransferase 2)
- KIF15 (kinesin family member 15)
- DPPA4 (developmental pluripotency associated 4)
- SORT1 (sortilin 1)
- TIMM13 (translocase of inner mitochondrial membrane 13)
- CTSE (cathepsin E)
- C4BPB (complement component 4 binding protein beta)
- COG7 (component of oligomeric golgi complex 7)
- SEPTIN6 (septin 6)
- PLXNC1 (plexin C1)
- AFG3L2 (AFG3 like matrix AAA peptidase subunit 2)
- VPS4B (vacuolar protein sorting 4 homolog B)
- SLC2A6 (solute carrier family 2 member 6)
- TARBP1 (tRNA guanosine 2 -O-methyltransferase TARBP1)
- EPB41L2 (erythrocyte membrane protein band 4.1 like 2)
- NLRP2B (NLR family pyrin domain containing 2B)
- ZDHHC6 (zDHHC palmitoyltransferase 6)
- PTPRJ (protein tyrosine phosphatase receptor type J)
- NPAS2 (neuronal PAS domain protein 2)
- CYTH1 (cytohesin 1)
- HMG20B (high mobility group 20B)
- PGM1 (phosphoglucomutase 1)
- IQGAP2 (IQ motif containing GTPase activating protein 2)
- PYGL (glycogen phosphorylase L)
- MBNL3 (muscleblind like splicing regulator 3)
- NAP1L4 (nucleosome assembly protein 1 like 4)
- TM4SF1 (transmembrane 4 L six family member 1)
- VAT1 (vesicle amine transport 1)
- VILL (villin like)
- SLIRP (SRA stem-loop interacting RNA binding protein)
- B4GALT2 (beta-1,4-galactosyltransferase 2)
- APOH (apolipoprotein H)
- SPAG7 (sperm associated antigen 7)
- WDR77 (WD repeat domain 77)
- TOR1AIP1 (torsin 1A interacting protein 1)
- TRAK1 (trafficking kinesin protein 1)
- ASF1B (anti-silencing function 1B histone chaperone)
- SUPV3L1 (Suv3 like RNA helicase)
- ANAPC1 (anaphase promoting complex subunit 1)
- SLC5A6 (solute carrier family 5 member 6)
- NUDC (nuclear distribution C, dynein complex regulator)
- KHDC4 (KH domain containing 4, pre-mRNA splicing factor)
- MCOLN1 (mucolipin TRP cation channel 1)
- SEMA4D (semaphorin 4D)
- EFHD2 (EF-hand domain family member D2)
- EML4 (EMAP like 4)
- CLTC (clathrin heavy chain)
- PCNA (proliferating cell nuclear antigen)
- MRGBP (MRG domain binding protein)
- CCP110 (centriolar coiled-coil protein 110)
- RPL39 (ribosomal protein L39)
- FAM216A (family with sequence similarity 216 member A)
- GRIA2 (glutamate ionotropic receptor AMPA type subunit 2)

Gene set: CRCGN014_HEPG2_3H:E19
hexylresorcinol 40.2 um perturbation at 3 h in HEPG2 (Carcinogenome)
